# MGS636 Human rhabdomyosarcoma alveolar v embryonal GSE8840

Organism: Homo sapiens
Source: Enrichr library SysMyo Muscle Gene Sets
Set type: genes differentially expressed in disease samples or models against controls
Resource: http://sys-myo.rhcloud.com/

Down-regulated or lower (166):
CSRNP3, PABPC4L, CTPS1, FOXM1, YARS1, BOLA3, GPR158, PLOD2, UXS1, CEP131, NUP160, CRISPLD1, AUNIP, POLR2D, ZIC1, NAV3, ALG10B, TUBA1B, PARPBP, PCOLCE, RNF25, DNAJC19P9, METTL21A, RPP25, KIF18A,
ZDHHC23, MCRS1, ZFAND2B, S1PR3, STEAP2, FBXO45, POLE, RNF175, ARHGAP11A, RFC2, USP21, GLCCI1, CDC25A, PPAT, CDCA5, TMEM52, KMT5A, NFIX, MAGI2-AS3, ADGRL2, CKAP2L, TSPAN13, TFPI2, UQCC3, SKA2,
H2AJ, AC108142.1, RFC4, FUOM, TFRC, STEAP1B, HOXD10, C9orf40, CTA-384D8.36, ITM2C, MAGI2, DNM1L, ZNF142, SSRP1, SP100, CHTF18, DCLRE1B, TK1, PPIL3, ECT2, MPP1, COL9A3, CDKN2C, NR2F1, RAD51AP1,
PCSK5, NCAPG2, CD248, C4orf46, PRPF3, ATAD2, NDUFB3, GTSE1, CENPI, SLC25A20, STIL, GPATCH4, SLIT2, BIRC5, STEAP1, NUP50, PRDM10, ORC6, HASPIN, FAF1, BARX1, WDR76, BEX4, C1orf115, CLEC2B,
RFC5, GCHFR, ISL2, TOE1, CIP2A, TROAP, NNAT, MRPL11, NME3, CDC42EP5, VBP1, POLQ, PGAP4, RAD54L, TRAIP, PSRC1, SORBS2, TCF19, ORC1, ZNRD2, HLTF, PI15, FBXO43, HAT1, GRAMD1B,
NOP58, ATP5ME, GNAI1, RIBC2, SHCBP1, CDCA8, USP13, PRTFDC1, MOB4, FOXK2, TRMT112, MCM3, SNRPA1, PARP12, PLPP2, CCT5, HMGB3, DUSP23, SUMO1, UPF3B, ALDOA, FAP, ADAMTS3, NIF3L1, DDIAS,
BOLA1, BLM, HAUS8, MND1, ANKRD50, NCAPH, MAD2L1, RFC3, RP11-135F9.4, RNF4, DDX11, DPY19L2P3, LYAR, WDR45B, MZT2A, ASF1B

Study: GSE8840
